# CPC009 A375 6H-acyclovir-10.0

Organism: Homo sapiens
Source: Enrichr library LINCS L1000 Chem Pert
Set type: genes differentially expressed after treatment with a drug or compound
Resource: https://clue.io/

Up-regulated or higher (49):
- ATP6V0E1 (ATPase H+ transporting V0 subunit e1)
- CLCNKB (chloride voltage-gated channel Kb)
- COL4A3 (collagen type IV alpha 3 chain)
- CUL4A (cullin 4A)
- CYP1A2 (cytochrome P450 family 1 subfamily A member 2)
- CYP2C9 (cytochrome P450 family 2 subfamily C member 9)
- DPM3 (dolichyl-phosphate mannosyltransferase subunit 3, regulatory)
- DTNA (dystrobrevin alpha)
- DTX2 (deltex E3 ubiquitin ligase 2)
- HTR2C (5-hydroxytryptamine receptor 2C)
- HTR3A (5-hydroxytryptamine receptor 3A)
- HTR5A (5-hydroxytryptamine receptor 5A)
- HUNK (hormonally up-regulated Neu-associated kinase)
- HUS1 (HUS1 checkpoint clamp component)
- IFNW1 (interferon omega 1)
- IFT81 (intraflagellar transport 81)
- IGKC (immunoglobulin kappa constant)
- IL13RA1 (interleukin 13 receptor subunit alpha 1)
- IL16 (interleukin 16)
- ITGB4 (integrin subunit beta 4)
- KCNJ16 (potassium inwardly rectifying channel subfamily J member 16)
- KDM5B (lysine demethylase 5B)
- KIF18B (kinesin family member 18B)
- KLHDC8A (kelch domain containing 8A)
- L1CAM (L1 cell adhesion molecule)
- LAMB4 (laminin subunit beta 4)
- LEPR (leptin receptor)
- LGI1 (leucine rich glioma inactivated 1)
- NASP (nuclear autoantigenic sperm protein)
- NPRL3 (NPR3 like, GATOR1 complex subunit)
- NR4A3 (nuclear receptor subfamily 4 group A member 3)
- NSUN6 (NOP2/Sun RNA methyltransferase 6)
- OPRM1 (opioid receptor mu 1)
- PCBD1 (pterin-4 alpha-carbinolamine dehydratase 1)
- PDLIM4 (PDZ and LIM domain 4)
- PGM5 (phosphoglucomutase 5)
- PNP (purine nucleoside phosphorylase)
- PPP1R14B (protein phosphatase 1 regulatory inhibitor subunit 14B)
- PRX (periaxin)
- PSG3 (pregnancy specific beta-1-glycoprotein 3)
- RHAG (Rh associated glycoprotein)
- SLC26A1 (solute carrier family 26 member 1)
- SOS2 (SOS Ras/Rho guanine nucleotide exchange factor 2)
- TANC2 (tetratricopeptide repeat, ankyrin repeat and coiled-coil containing 2)
- TBC1D1 (TBC1 domain family member 1)
- TGFBR2 (transforming growth factor beta receptor 2)
- TMT1A (thiol methyltransferase 1A)
- WASHC3 (WASH complex subunit 3)
- XK (X-linked Kx blood group antigen, Kell and VPS13A binding protein)

Down-regulated or lower (16):
- ABCF3 (ATP binding cassette subfamily F member 3)
- ARHGAP25 (Rho GTPase activating protein 25)
- ATXN7L1 (ataxin 7 like 1)
- BNC1 (basonuclin zinc finger protein 1)
- CENPM (centromere protein M)
- COMT (catechol-O-methyltransferase)
- DFFB (DNA fragmentation factor subunit beta)
- DNAJC9 (DnaJ heat shock protein family (Hsp40) member C9)
- EIF1B (eukaryotic translation initiation factor 1B)
- ESRRA (estrogen related receptor alpha)
- FAM215A (family with sequence similarity 215 member A)
- HLA-DRB6 (major histocompatibility complex, class II, DR beta 6 (pseudogene))
- LINC01565 (long independently transcribed non-coding RNA 1565)
- NTRK2 (neurotrophic receptor tyrosine kinase 2)
- OXCT1 (3-oxoacid CoA-transferase 1)
- TNFRSF4 (TNF receptor superfamily member 4)
